FOXP4
Homo sapiens, CM4AI KOLF21J CRISPRi Gene Perturbation Atlas, Harmonizome

Up-regulated genes (191):
AACS, ABCC12, ABRA, ABT1, ACSM2A, ADAM2, ADGRE1, ADGRG3, ADNP2, ADORA3, AHSG, AIDA, AKR1C2, ALOX15, APOC2, ASB5, ASIC3, AWAT2, BCL2L15, BMP8B, C1orf105, C1QL3, C1QTNF8, C20orf202, C22orf42,
C4orf17, C7orf33, C8orf74, CA6, CA8, CAMK4, CASQ2, CBLIF, CCDC166, CD14, CDKN2A, CEP295NL, CIDEA, CIMIP2C, CLEC19A, CNNM3, COPA, COX4I2, CPA2, CPN2, CREB3L4, CSF3, CXCR6, CYP3A43, DDR2,
DEFB108B, DENND1C, DEPP1, DKK1, DMRT1, DPEP2, DUXA, EFCAB3, ELOVL3, EOMES, EPHB3, ERCC4, EXOC5, EXOG, FAM228A, FAM81B, FKBP15, FLRT3, FLVCR2, FRK, GALR2, GCNT3, GJD4, GLUD2, GNGT2,
GPR37L1, GRHL3, GRIN1, GSTM5, GSTT4, HEPACAM, HPGDS, HRH4, HTR7, IFNK, ISLR, ITGB7, ITIH2, KCNF1, KGD4, KIAA1755, KIF19, KIF4B, KLF1, LGALS2, LMNTD1, LOC124903233, LPO, LVRN, LYVE1,
MAB21L3, MAGEA12, MAGEH1, MAPK10, MARCHF7, MCHR2, MED22, MILR1, MINDY4B, MLN, MSLN, MT4, MYEF2, NANOS2, NDUFS2, NECTIN2, NFX1, NHLRC1, NID2, NIM1K, NKX2-6, NLRP10, NNMT, NOTCH2NLB, NPIPB8,
NPTX1, NRDC, NUCLEOLIN, NWD2, NXPE1, ONECUT3, OPRL1, OR2F1, OSBPL8, OXCT1, PCDHB8, PDS5B, PEAR1, PGC, PIK3R6, PITX3, PKD2L1, PLAAT2, PNOC, POTEJ, PPEF2, PPP1R14D, PRDX2, PRRG1, PTPRQ,
QNG1, QSOX2, RASSF7, RILPL2, RRAD, RSPH4A, SCNN1B, SEC24A, SFTPB, SIGLEC16, SLC22A13, SLC6A2, SMN2, SMR3B, SPAAR, SPATA9, SPI1, SPMIP7, SREBF1, SRGN, ST18, ST6GALNAC1, STIMATE, TBC1D26, TCF21,
TEKT1, TENT5B, TEX46, TF, THEMIS, THRSP, TMEM79, TXNDC8, TXNRD1, UGT2B4, ULBP1, VAX2, VMO1, VWC2L, ZFP57, ZNF441
